# CPC006 PC3 6H-mst- 312-11.1

Organism: Homo sapiens
Source: Enrichr library LINCS L1000 Chem Pert
Set type: genes differentially expressed after treatment with a drug or compound
Resource: https://clue.io/

Up-regulated or higher (46):
AASS, ABCA4, ADH5, ADRA1A, ANO10, APC2, ATP2B2, AVEN, BRD3OS, BUB1B, CASP1, CDV3, CEP76, COLGALT2, CPD, DDB1, DDX31, EIF3M, EPS8L2, FLJ42627, GMFB, GRN, GTF2H3, GUF1, HUS1,
IFT122, KIAA0894, KIR2DS5, MAGI2, MARS1, MBNL1, MLNR, NKAPD1, NR2E3, OTOF, PAX4, PDGFRA, PLCE1, PNMA2, POM121L9P, RNF19A, SASH3, TAF4, TANK, TBC1D1, TCP11L1

Down-regulated or lower (39):
- BABAM2 (BRISC and BRCA1 A complex member 2)
- MAPKAPK3 (MAPK activated protein kinase 3)
- ARTN (artemin)
- PHKB (phosphorylase kinase regulatory subunit beta)
- NUP93 (nucleoporin 93)
- ATXN10 (ataxin 10)
- CAPNS1 (calpain small subunit 1)
- ARL4C (ARF like GTPase 4C)
- FPR3 (formyl peptide receptor 3)
- CYLC1 (cylicin 1)
- GREM2 (gremlin 2, DAN family BMP antagonist)
- EID1 (EP300 interacting inhibitor of differentiation 1)
- OXCT1 (3-oxoacid CoA-transferase 1)
- PTMA (prothymosin alpha)
- MTCL1 (microtubule crosslinking factor 1)
- DHRS2 (dehydrogenase/reductase 2)
- ARHGEF17 (Rho guanine nucleotide exchange factor 17)
- ALMS1 (ALMS1 centrosome and basal body associated protein)
- TFDP1 (transcription factor Dp-1)
- ILK (integrin linked kinase)
- ITGB5 (integrin subunit beta 5)
- G6PC2 (glucose-6-phosphatase catalytic subunit 2)
- CASP6 (caspase 6)
- ZXDC (ZXD family zinc finger C)
- CALM1 (calmodulin 1)
- ACSF2 (acyl-CoA synthetase family member 2)
- CUL4A (cullin 4A)
- COX7A2 (cytochrome c oxidase subunit 7A2)
- ADAMTS2 (ADAM metallopeptidase with thrombospondin type 1 motif 2)
- GPATCH3 (G-patch domain containing 3)
- TRIB3 (tribbles pseudokinase 3)
- HDLBP (high density lipoprotein binding protein)
- ATF1 (activating transcription factor 1)
- AKR1C1 (aldo-keto reductase family 1 member C1)
- FZD8 (frizzled class receptor 8)
- NMT1 (N-myristoyltransferase 1)
- CAPRIN1 (cell cycle associated protein 1)
- BCAT1 (branched chain amino acid transaminase 1)
- ART3 (ADP-ribosyltransferase 3 (inactive))
